CPC019 MCF7 24H-BRD-K23978082-10.0
Homo sapiens, Enrichr library LINCS L1000 Chem Pert

Set type: genes differentially expressed after treatment with a drug or compound
Resource: https://clue.io/

Up-regulated or higher (20):
MRPL15, IL16, ZSWIM8, LDHC, NR0B1, KCTD14, ADCY1, CEP104, NR0B2, CFH, HAVCR1, DTNA, PIN1P1, TALDO1, LOX, PATJ, L1CAM, ADCYAP1, POU3F2, SRCAP

Down-regulated or lower (31):
- ADM (adrenomedullin)
- AFM (afamin)
- APOE (apolipoprotein E)
- ARHGAP33 (Rho GTPase activating protein 33)
- ARHGAP35 (Rho GTPase activating protein 35)
- ATG9A (autophagy related 9A)
- ATP9A (ATPase phospholipid transporting 9A)
- BCLAF1 (BCL2 associated transcription factor 1)
- BOP1 (BOP1 ribosomal biogenesis factor)
- C2CD2 (C2 calcium dependent domain containing 2)
- CASP2 (caspase 2)
- CCL5 (C-C motif chemokine ligand 5)
- CDC6 (cell division cycle 6)
- CLUL1 (clusterin like 1)
- COASY (Coenzyme A synthase)
- CREB3L1 (cAMP responsive element binding protein 3 like 1)
- CXCR3 (C-X-C motif chemokine receptor 3)
- DENND3 (DENN domain containing 3)
- EN1 (engrailed homeobox 1)
- FAM215A (family with sequence similarity 215 member A)
- FBXL15 (F-box and leucine rich repeat protein 15)
- FMO2 (flavin containing dimethylaniline monoxygenase 2)
- GFI1B (growth factor independent 1B transcriptional repressor)
- GNAS (GNAS complex locus)
- HMBS (hydroxymethylbilane synthase)
- HMGCR (3-hydroxy-3-methylglutaryl-CoA reductase)
- LSR (lipolysis stimulated lipoprotein receptor)
- MELK (maternal embryonic leucine zipper kinase)
- OXA1L (OXA1L mitochondrial inner membrane insertase)
- TBP (TATA-box binding protein)
- ZNHIT6 (zinc finger HIT-type containing 6)
